Gene list: CPC008 VCAP 24H-BRD-K97936712-10.0
Species: Homo sapiens
Database: Enrichr library LINCS L1000 Chem Pert
Set type: genes differentially expressed after treatment with a drug or compound
Resource: https://clue.io/

Up-regulated or higher (21):
ANGPT2, APMAP, ARTN, ATXN10, B9D2, BOP1, BRAP, CBFA2T2, CDC14A, COPE, DNASE2, EID1, EPS8, ERG, HAX1, HBB, HCG4B, HFE, IGFBP1, IGFBP2, RRN3

Down-regulated or lower (20):
- IFT122 (intraflagellar transport 122)
- ZNF768 (zinc finger protein 768)
- SLC19A4P (solute carrier family 19 member 4, pseudogene)
- EPS8L2 (EPS8 signaling adaptor L2)
- KARS1 (lysyl-tRNA synthetase 1)
- HOXA7 (homeobox A7)
- XPNPEP1 (X-prolyl aminopeptidase 1)
- ST8SIA2 (ST8 alpha-N-acetyl-neuraminide alpha-2,8-sialyltransferase 2)
- GNL3L (G protein nucleolar 3 like)
- EHBP1 (EH domain binding protein 1)
- ARHGAP33 (Rho GTPase activating protein 33)
- TERF2IP (TERF2 interacting protein)
- ATP8B4 (ATPase phospholipid transporting 8B4 (putative))
- ZNF862 (zinc finger protein 862)
- ZNF821 (zinc finger protein 821)
- TIMM9 (translocase of inner mitochondrial membrane 9)
- DOCK9 (dedicator of cytokinesis 9)
- MAPKBP1 (mitogen-activated protein kinase binding protein 1)
- HBB (hemoglobin subunit beta)
- WASHC3 (WASH complex subunit 3)
